Ncor1F Cd4Cre Naive Cd4 GSE138931 1
Mus musculus, Enrichr library RNAseq Automatic GEO Signatures Mouse

Study: GSE138931
Set type: genes differentially expressed between conditions of a GEO RNA-seq study

Up-regulated or higher (250):
Aacs, Aadacl2fm2, Abcb1a, Abcb9, Abcg1, Acaca, Ccr9, Acot7, Acoxl, Acsl3, Acsl4, Acvrl1, Ahcy, AI854703, Aimp2, Aldoc, Ankrd55, Ap3m2, Arap2, Arhgef10, Art2a, Art4, Atg9b, Atp2b1, Atp6v0a1,
Bbs9, Bcat2, Bcl2, Bcl3, Btla, Ca12, Cacnb3, Ccr2, Cd86, Cdca5, Cdca7, Cdca8, Cdkn1a, Chil5, Cish, Ckb, Cldn10, Ccr4, Cobll1, Cpm, Csrp1, Cyb5b, Cyba, Cyfip1, Cyp26b1,
Cyp51, D630039A03Rik, Dennd5a, Dhcr24, Dhcr7, Dntt, Dph5, Dtx4, Dus2, Dusp5, Dusp6, E2f1, Eeig2, Elovl5, Ero1a, Fam124b, Fasn, Fas, Fbl, Fdft1, Fdps, Fhl3, Foxn3, Frmd4b, Gale, Gapdh,
Garin3, Gart, Gimap7, Gimap9, Gins2, Glipr2, Gm10481, Gm14125, Gm14984, GM20726, Gm33707, Gm4956, Gm5829, Gm8355, Gna15, Gngt2, Gpr183, Gpr34, Gpx1, Grap, Grik5, Grn, Gsn, Gsto1, Gstt2,
Gsr, Gzmc, Hmgcr, Hmgcs1, Hsd17b12, Hsd17b7, Hspe1, Idi1, Igsf23, Ikzf3, Il12rb1, Ildr1, Insig1, Itgam, Itgb3, Khdc1a, Ldlr, Lgals1, Lss, Ly6a, Ly6c1, Lysmd2, Mafg, Map6, Mapk7,
Mbnl1, Mettl1, Mfsd2a, Mid1ip1, Mki67, Mmp9, Ms4a4c, Ms4a6d, Msmo1, Mvd, Mvk, Myo6, Ncf1, Neb, Nmral1, Myc, Nop58, Npas2, Nr1d1, Nsdhl, Nt5c, Osgin1, P2rx7, Pa2g4, Pask,
Pcsk4, Pcyt2, Pde2a, Pdia3, Pdlim4, Phlda3, Pidd1, Pim1, Pkd1l3, Plat, Pmepa1, Podnl1, Pole, Ppa1, Ppdpf, Ppm1j, Ppp1r14b, Prkce, Psrc1, Ptgir, Ptp4a3, Ptpn13, Pygb, Pygm, Rap1b,
Rarg, Rasgrp4, Rcbtb2, Rcc1, Rexo2, Rhob, Rhoh, Ripk3, Rpl10a, Rrp12, Samhd1, Saxo6, Scarb1, Scart2, Scd2, Scd4, Scrn2, Sec24d, Sla, She, Shmt2, Slamf6, Slc68a1, Slc7a5, Smco4,
Smyd2, Snrpb, Snrpd1, Snrpf, Acat2, Spint2, Sqle, Srebf1, Srebf2, Srm, Stard4, Stat4, Stra6, Stt3b, Susd1, Sytl2, Tbl1x, Tbl1xr1, Tcea1-ps1, Tfdp1, Thra, Timm8a1, Tkt, Tm7sf2, Tmed2b,
Tmem273, Tmem41b, Tmem64, Tmem97, Tnfrsf4, Tnfsf4, Top2a, Trat1, Trib2, Tspan13, Tsr1, Tuba8, Txn1, Ubash3b, Uck2, Usp18, Utp14b, Vcl, Wfikkn2, Ybx1, Ybx3, Zbtb16, Zfp1002, Zfp608

Down-regulated or lower (250):
Kdm7a, Igflr1, Zfp710, Otud1, Eng, Rflnb, Dgka, Ppm1h, Abhd15, Supt7l, Pde7a, Grm6, Arsb, Kcnc1, Fam3c, Smap2, Aqr, Slamf7, Cerk, Plcl1, Ttc7, Ctsw, Abr, Timp2, Galnt9,
Pip4k2a, Bbx, Cyth4, Ralgapa2, Atosa, Tfdp2, Baiap2, Sema4f, Rps6ka5, Cdyl2, Itga9, Cdh1, Itga4, Ksr2, Rnf43, Tbc1d4, Raver2, Btbd6, Plekho1, Parp4, Magi3, Gpr83, Pea15a, Zbtb10, Ar,
Pacs2, Plekhm3, Ntn1, Tpcn1, Anxa5, Amz1, Enpp1, Myo10, Pgm2l1, Sh3tc1, Nbeal1, Etfrf1, Cdc14b, Sfmbt2, Lrig2, Ephb6, Cyp2s1, Itgae, Baz2b, Eya2, Hmgn2, Scml4, Smurf1, Orai2, Atxn7l1,
Agfg1, AB124611, Clip2, Rnf144a, H2-Ob, Armc7, Wscd2, Ptgfrn, Camsap2, Plxna3, Appl2, Dynlt1c, Kremen1, Capg, Gprasp2, Zc3h12d, Ttc3, Cdc42ep3, Ccdc102a, Hid1, Cnn3, Gosr1, Gprasp1, Tgfbr3, Rfx2,
Asap1, Trps1, Crim1, Ripor3, Gbp5, Mmp14, Gnb4, Adcy7, Acsbg1, Qprt, Dusp16, Abtb3, Ptpre, Chst15, Cd55, Gpm6b, Dip2c, Alcam, Jup, App, Ssbp2, Syne3, Tmie, Sestd1, Gprin3,
Pcsk1, Tspan9, Ntrk3, Siah1a, Lzts1, Anxa2, Aqp3, Akap17b, Pak1, Arrb1, Ptpra, Jag2, Jade2, Pxylp1, Igf1r, Nedd4l, Zfp287, Trp53i11, Lypd6b, Arhgap31, B3gnt5, Rgcc, Hdgfl3, Ggt7, Arhgap5,
Marcksl1, Frmd4a, Acvr1b, Zbtb18, Cd163, Scg5, Rreb1, Il1rl2, Lancl1, Bambi-ps1, Clip1, Entpd5, Fam78a, Heg1, Ncor1, Gm5940, Mettl9, Pcnx1, Ppp2r1b, Rab11fip4, Zfp518a, 9930111J21Rik2, Ppm1m, Tacc1, Usp6nl,
Pear1, Cst7, Dennd4c, Kansl1l, B4galnt1, Itga7, Itga6, Tnfrsf19, Crtam, Amigo2, Emid1, Zbtb20, Inf2, Mxd4, Atp8b4, Siral2, Trp53i13, Aff3, Eomes, Exoc6, Rabgap1l, Slc28a2b, Eif4e3, Chd6, Col23a1,
Rgs12, Prkcb, Pitpnm2, Plxnb1, Map7, Mctp2, Cpeb4, Prss12, Id3, Fchsd2, Fam20b, Man1c1, Fgf13, Slc28a2, Slc16a10, Ccdc125, Zmiz1, Trim16, Daam1, Fibcd1, Ift80, Insr, Irs2, Hdac9, Susd3,
Ptprf, Dmbt1, Xkrx, Xrn1, Ldlrap1, Nhsl1, Madd, Dse, Kif3b, Jade1, Abhd8, Myb, Ggt5, Slc2a3, Tet1, U2af1l4, Epas1, Apol7e, Qrfp, 2610008E11Rik, Card6, Synpo, Chn2, Flt3l, Fanci
